CPC007 A375 6H-BRD-K95196255-10.0
Homo sapiens, Enrichr library LINCS L1000 Chem Pert

Set type: genes differentially expressed after treatment with a drug or compound
Resource: https://clue.io/

Up-regulated or higher (107):
- AASS (aminoadipate-semialdehyde synthase)
- ACVR1 (activin A receptor type 1)
- ADCY2 (adenylate cyclase 2)
- ADH5 (alcohol dehydrogenase 5 (class III), chi polypeptide)
- AKR1B1 (aldo-keto reductase family 1 member B)
- ANK2 (ankyrin 2)
- AP2S1 (adaptor related protein complex 2 subunit sigma 1)
- APC2 (APC regulator of Wnt signaling pathway 2)
- APEH (acylaminoacyl-peptide hydrolase)
- APOC4 (apolipoprotein C4)
- ARHGAP19 (Rho GTPase activating protein 19)
- ARHGAP22 (Rho GTPase activating protein 22)
- ARHGAP33 (Rho GTPase activating protein 33)
- ARHGAP35 (Rho GTPase activating protein 35)
- ARHGEF3 (Rho guanine nucleotide exchange factor 3)
- ASGR2 (asialoglycoprotein receptor 2)
- ASRGL1 (asparaginase and isoaspartyl peptidase 1)
- ATP6V0A1 (ATPase H+ transporting V0 subunit a1)
- ATP6V0E1 (ATPase H+ transporting V0 subunit e1)
- ATP6V1F (ATPase H+ transporting V1 subunit F)
- BCLAF1 (BCL2 associated transcription factor 1)
- BTBD3 (BTB domain containing 3)
- C11orf71 (chromosome 11 open reading frame 71)
- CACNA1G (calcium voltage-gated channel subunit alpha1 G)
- CASP1 (caspase 1)
- CCDC59 (coiled-coil domain containing 59)
- CCDC81 (coiled-coil domain containing 81)
- CCDC91 (coiled-coil domain containing 91)
- CCKBR (cholecystokinin B receptor)
- CCL25 (C-C motif chemokine ligand 25)
- CD44 (CD44 molecule (IN blood group))
- CD53 (CD53 molecule)
- CD55 (CD55 molecule (Cromer blood group))
- CDC42EP1 (CDC42 effector protein 1)
- CDH3 (cadherin 3)
- CDKN2D (cyclin dependent kinase inhibitor 2D)
- CEP76 (centrosomal protein 76)
- CNOT3 (CCR4-NOT transcription complex subunit 3)
- COCH (cochlin)
- CPNE6 (copine 6)
- CRELD2 (CRELD disulfide isomerase 2)
- DCAF11 (DDB1 and CUL4 associated factor 11)
- DGCR11 (DiGeorge syndrome critical region gene 11)
- DGCR6L (DiGeorge syndrome critical region gene 6 like)
- EN1 (engrailed homeobox 1)
- EPS8 (EGFR pathway substrate 8, signaling adaptor)
- ERAL1 (Era like 12S mitochondrial rRNA chaperone 1)
- FAM13B (family with sequence similarity 13 member B)
- FLJ42627 (uncharacterized LOC645644)
- GEMIN4 (gem nuclear organelle associated protein 4)
- GFI1 (growth factor independent 1 transcriptional repressor)
- GHR (growth hormone receptor)
- GLP2R (glucagon like peptide 2 receptor)
- GRN (granulin precursor)
- GTF2H3 (general transcription factor IIH subunit 3)
- GUCY1B1 (guanylate cyclase 1 soluble subunit beta 1)
- HDGFL3 (HDGF like 3)
- HEBP1 (heme binding protein 1)
- HIGD1B (HIG1 hypoxia inducible domain family member 1B)
- HLF (HLF transcription factor, PAR bZIP family member)
- HLTF (helicase like transcription factor)
- HSPG2 (heparan sulfate proteoglycan 2)
- HYMAI (hydatidiform mole associated and imprinted)
- IFI44L (interferon induced protein 44 like)
- IFNGR1 (interferon gamma receptor 1)
- IFT81 (intraflagellar transport 81)
- IGFBP1 (insulin like growth factor binding protein 1)
- IL27RA (interleukin 27 receptor subunit alpha)
- ITGB3 (integrin subunit beta 3)
- JPT2 (Jupiter microtubule associated homolog 2)
- KCNF1 (potassium voltage-gated channel modifier subfamily F member 1)
- KIF5C (kinesin family member 5C)
- KNG1 (kininogen 1)
- LAP3 (leucine aminopeptidase 3)
- MAPRE3 (microtubule associated protein RP/EB family member 3)
- MNAT1 (MNAT1 component of CDK activating kinase)
- NOSIP (nitric oxide synthase interacting protein)
- NPBWR2 (neuropeptides B and W receptor 2)
- NPEPL1 (aminopeptidase like 1)
- NPM1 (nucleophosmin 1)
- NR2F6 (nuclear receptor subfamily 2 group F member 6)
- NRG1 (neuregulin 1)
- PAGR1 (PAXIP1 associated glutamate rich protein 1)
- PLS1 (plastin 1)
- PMP22 (peripheral myelin protein 22)
- PMPCA (peptidase, mitochondrial processing subunit alpha)
- PNLIPRP2 (pancreatic lipase related protein 2 (gene/pseudogene))
- PRCP (prolylcarboxypeptidase)
- PTK2B (protein tyrosine kinase 2 beta)
- RARB (retinoic acid receptor beta)
- REEP4 (receptor accessory protein 4)
- RFNG (RFNG O-fucosylpeptide 3-beta-N-acetylglucosaminyltransferase)
- RPA1 (replication protein A1)
- RREB1 (ras responsive element binding protein 1)
- SIRT3 (sirtuin 3)
- SLC27A3 (solute carrier family 27 member 3)
- SOX11 (SRY-box transcription factor 11)
- ST3GAL6 (ST3 beta-galactoside alpha-2,3-sialyltransferase 6)
- TANK (TRAF family member associated NFKB activator)
- TCP11L1 (t-complex 11 like 1)
- TLCD3A (TLC domain containing 3A)
- UBE2C (ubiquitin conjugating enzyme E2 C)
- UBQLN2 (ubiquilin 2)
- ZC3H7B (zinc finger CCCH-type containing 7B)
- ZSCAN5A (zinc finger and SCAN domain containing 5A)
- ZSWIM1 (zinc finger SWIM-type containing 1)
- ZWINT (ZW10 interacting kinetochore protein)

Down-regulated or lower (15):
- AOX1 (aldehyde oxidase 1)
- ATP6V0C (ATPase H+ transporting V0 subunit c)
- CACNA1I (calcium voltage-gated channel subunit alpha1 I)
- CALM1 (calmodulin 1)
- CASKIN2 (CASK interacting protein 2)
- CHCHD7 (coiled-coil-helix-coiled-coil-helix domain containing 7)
- DAXX (death domain associated protein)
- DHRS9 (dehydrogenase/reductase 9)
- EGFR (epidermal growth factor receptor)
- NTRK2 (neurotrophic receptor tyrosine kinase 2)
- PDE4DIP (phosphodiesterase 4D interacting protein)
- RASGRP2 (RAS guanyl releasing protein 2)
- SCP2 (sterol carrier protein 2)
- TDRD3 (tudor domain containing 3)
- ZNF862 (zinc finger protein 862)
